# Amino Change Underlies H2A GSE134532 1

Organism: Homo sapiens
Source: Enrichr library RNAseq Automatic GEO Signatures Human
Set type: genes differentially expressed between conditions of a GEO RNA-seq study

Up-regulated or higher (250):
HACE1, ALDH18A1, TSPAN18, NUP210, ANGEL1, PMAIP1, RIMS3, NFE2L1, MAN2A2, NPAS2, HS3ST3A1, ENO2, AARS1, CAMK1D, MACROD1, FAM20B, SCARB1, BMP7, SLC38A1, PGAM1, COASY, GPR157, BCAT1, ETV5, PHF6,
XPO5, TPI1, ENO1, TNFRSF19, SLC43A3, ANXA2, SLC1A4, POU3F3, VEGFA, ATP8A1, PLA2G4A, MTHFD1L, SOCS7, CLPB, DCAF7, PYGL, PDE4C, RDM1, ZNF121, ARSG, PYCR1, BNIP3, STOM, CARS1, BCL2,
NLN, ARHGAP5, RALGPS1, BACE2, COL23A1, STXBP4, ADCYAP1R1, STK39, AK4, SLC6A9, RIMBP2, WWTR1, DUSP6, DCHS2, TPCN1, HK1, MYO9A, HEATR5A, NUFIP2, PPFIA4, GPT2, MTHFD2, TMEM123, COCH, PREPL,
PKM, CHML, C1QL1, PFKP, SAT1, TRIM25, ACSS1, KAT2A, PCDH9, ARHGEF10, PGK1, ZBTB44, SCRN1, SACS, DIAPH2, LUM, JDP2, SCML1, PPAT, FKBP4, POLG, MOCOS, CD47, NBR1, RFLNA,
DLGAP1, ASNS, RAB11FIP5, PRKAA2, SETD3, DDIT4, ERO1A, GARS1, ZBTB37, FBLN7, ECHDC3, HECA, RASL10B, CMBL, TNFRSF10B, DST, PCYOX1L, MTR, GLS, SPRED2, BNIP3L, ARSJ, RNF152, B3GAT1, SLC6A6,
GPR153, TRAPPC6A, CES1, LIG3, ASCC3, ST6GAL1, MESP1, HSPA12A, LSAMP, GAS6, CGREF1, SLC7A1, ZC3HAV1, TMEM65, ADCK2, ITGA6, CHST6, EGFLAM, FER1L4, TTBK2, IL17RD, PAWR, AFMID, MAN1A1, SUCLG2,
TRIM14, FKBP9, TARBP1, LGI4, ERMP1, DOCK10, HDHD5, TRIM65, VSTM4, INTS2, GALK1, ATAD2, RRP7BP, ESPN, CMTM4, TEX2, PIP4K2A, ANK2, SLC1A5, ERBB3, ETV4, EIF4EBP1, NMT1, PSAT1, YARS1,
GFPT1, MOXD1, TXNDC5, ARSI, SOX5, TIMP3, ANO4, SYNGR2, ENDOD1, ABCB6, ITPR3, ITPRIPL1, SLC36A4, ALDOA, TFAP2A, FAM162A, TUB, TCFL5, MMP17, ALDH5A1, SETBP1, RAD23A, UTP18, STAT5B, PDK1,
LOX, ADAM15, HAS2, MPI, TUBG1, IGFBP2, SLC7A5, XYLT2, SPRY4, GAN, PTPRF, PTAR1, NIPA1, SLC16A3, PDLIM5, PLOD1, SLC6A11, SLC43A1, AFAP1L2, SLC8A3, FYCO1, LDHA, BBX, POPDC1, PPM1E,
SPRY2, PCK2, GPI, SASH1, ROBO2, SLC39A10, AK2, SLC39A14, ETV1, KANK1, RNF157, PIEZO2, GJC1, CELF5, STARD4, LRP8, PLP1, TMEM87B, FAM234B, FREM1, SKIDA1, SLC27A3, EEIG2, HK2, PLCB4

Down-regulated or lower (250):
ABAT, ABTB2, ABTB3, ACAP3, ACRV1, ADAMTS7, ADI1, AK3, AKAP8L, ALX1, ALX3, AP5Z1, APCDD1, ATF5, ATOH8, ATP6V0D1, BCAP29, BDKRB2, BDNF, BMF, BMP1, C20orf96, CABLES1, CACNA2D4, CALCOCO1,
CCDC157, CCDC85A, CDC25B, CDC42EP3, CDK15, CFAP44, COL17A1, COL24A1, COL6A6, COTL1, CRABP2, CREB5, CRISPLD2, CRYM, CSRP2, CTSA, CTSK, CTTNBP2, CXCL12, CXCL14, CXCR4, CXXC5, CYTH2, DACH2, DACT1,
DAOA, DDAH2, DENND6B, DOCK4, DRAXIN, DYRK1B, EDNRA, EEPD1, EGR1, EIF5, ENO3, ENPP2, EYA2, FAM43A, FBLIM1, FCRL4, FGD3, FHL2, FILIP1L, FLI1, FLRT3, FNBP1L, FNDC5, FOXC2, FOXL1,
FOXP1, FOXP4, FUS, GATA2, GDF10, GLIS1, GLYCTK, GPR162, GPRC5A, GRINA, GTF2IRD1, GTF2IRD2, HDC, HES1, HGFAC, HIP1R, HNRNPM, HOMER3, HPSE2, HUNK, ID3, IFI44L, IFT22, IGSF9, IL11RA,
IPO5P1, IRX1, IRX2, IRX2-DT, IRX3, IRX5, ISM1, ITGB5, ITGB7, ITIH4, ITM2A, JCAD, JUN, JUND, KALRN, KCTD1, LAG3, LAMA4, LANCL2, LIAT1, LINC00680, LMNA, LMO4, LMX1B, LRCH4,
LUZP2, LZTS2, MACROH2A2, MAFB, MAG, MAPK8IP1, MCOLN1, MDFI, MEOX1, MFAP2, MN1, MPPED2, MRAS, MSX2, MTG1, MXD4, MXRA5, MXRA5Y, MXRA8, NCAM1, NCOA5, NEU1, NFATC4, NLRP1, NRGN,
NRP1, NSRP1, OLFML1, OSGEP, P3H2, PAMR1, PARP10, PARP3, PAX3, PAX7, PBX1, PCBP4, PCOLCE, PDGFC, PDLIM7, PDZRN4, PIK3R3, PLEKHG2, PLK2, PLXNA2, PPP1R13B, PRMT7, PRRX2, PSPC1, PTH1R,
PTX3, QPRT, RALYL, RARA, RARB, RBP1, RCOR2, REC8, RFX5, RGS5, RHBDD3, RHBDL1, RP11-710M11.1, RSPO1, SCARA5, SCD5, SELENBP1, SEMA4C, SEMA6C, SGF29, SGPP2, SH3RF2, SHF, SHISA2, SIX2,
SLC16A2, SLC5A12, SLC7A8, SLIT1, SMARCD3, SMYD1, SNED1, SPARC, SPSB4, ST6GALNAC5, SULT4A1, SVIL, TBL1XR1, TEAD2, TEAD3, TENM4, TJAP1, TLE3, TMEM119, TMEM130, TMEM132A, TMEM151B, TMEM200C, TMIGD3, TMT1A,
TP53I3, TPST1, TRIM62, TSNAXIP1, TSPYL2, TUBB3, ULK1, UPF3A, USP2, UTP14A, VASN, WASHC2C, WNT11, WNT4, ZBTB18, ZBTB7C, ZC3H4, ZFTA, ZIC1, ZNF358, ZNF362, ZNF423, ZNF48, ZNF503, ZSCAN2

Study: GSE134532
